BA-77-US35_10uM
Homo sapiens, Harmonizome dataset NIBR DRUG-seq U2OS MoA Box Gene Expression Profiles

Dose=10uM, 2-(3,5-dimethoxybenzoyl)-N-(1-naphthyl)hydrazinecarboxamide, Drugs Acting on Orphan G-Protein Coupled Receptors (GPR);GPR139 agonist targeting GPR139 (Novartis, 3376937)

Link: https://pubchem.ncbi.nlm.nih.gov/compound/3376937
Set type: drug perturbation
Association: gene-drug perturbation associations by differential expression of gene following drug perturbation
Measurement: gene expression by RNA-seq

Increased expression (1):
- RPS16 (ribosomal protein S16)
